Organism: Homo sapiens
Source: CM4AI KOLF21J CRISPRi Gene Perturbation Atlas, Harmonizome

Up-regulated genes (220):
ALOX15B, SPATA31H1, CAPNS2, DIS3L, GAS2L2, MCM7, ZFP69, GBX2, MS4A13, PIERCE2, S100PBP, TNFSF10, IQSEC2, PNMA6F, MYO1G, AMDHD1, MSX2, FBXL8, RIIAD1, SMPD1, SPATA25, POLR3F, C9orf43, NLRC5, NAT16,
GPRC6A, CCND3, SERPINC1, PLA2G12B, ASIC4, CFP, SPACA9, FAM228A, FNDC8, RBP4, ITGAL, GAD2, CBX8, C9, FAM167B, TMEM176A, TYROBP, MYOT, EXOC3L4, PGAM2, EPS8L2, TM4SF20, SHISA8, ANGEL1, SLC22A11,
CNTF, SOSTDC1, RPP40, MEPE, FZD8, PADI3, CLIC5, BDKRB1, PRKD3, IL40, GAL3ST2, CRYBB2, OXGR1, PCDHGB4, FAM131C, KCNK9, RBBP8NL, NAT2, CCR7, CTAG2, KLC3, LMAN1L, PIWIL1, TREML2, BCAS2,
C8orf82, FMR1NB, PTGDR, ANKRD22, KIAA1755, C6orf136, NR4A3, USP2, PARP16, ZNF396, DQX1, LCN12, MPZ, MAPK13, SP100, IMPG1, IFIT1B, VAMP8, ABCG5, BLNK, DGAT2L6, TAS2R3, ETV2, PSD2, GUCY1A1,
KCNA5, WFDC8, SLC39A9, LILRB3, GRIN1, TXLNB, LOC728743, BTN3A3, IL2RB, CNTFR, HAL, ACSS3, UBQLNL, MUC13, ACY3, CIZ1, DEPDC4, AVPR1A, CALCA, SALL2, EPO, ACSL5, PLEKHN1, LONRF2, PAPOLG,
MMAA, TEX29, C8orf48, MTFR1L, C1QTNF9, MLPH, PLG, FUT3, MROH6, MKRN3, PLCXD3, SLCO2B1, PRR4, PIGZ, C5AR2, OR13A1, NR0B1, ARHGDIB, GPR158, SUN3, CYP2F1, CYCS, IL17B, TNFAIP8, MYL11,
OCM2, CREB3L3, DLX2, TCERG1L, H2BW2, AMN, ADTRP, TEX48, ZNF593OS, PODN, HAPLN2, RSPH10B, TYW2, ARL13A, SHROOM1, C1orf141, TNFRSF18, GLIPR1L2, PDIA4, NUDT18, SCGB1A1, SLC6A18, CAMK2B, NHLRC1, SYCE3,
CRHBP, CNTNAP4, CDH5, BCL2L2, GTF3C5, C5orf24, PDCD1LG2, CAPN14, NPM3, CGB7, COQ2, LRTM3, ZNF534, FADS6, KLLN, ALAS2, C10orf90, ROBO4, SAP30L, HTR2B, CA9, SH2D4B, FPR3, CERS3, SDSL,
RCOR1, PLCH2, S100G, IL11, PRELP, LGSN, KRT17, CCL5, PRDM7, NPL, ABHD16B, LPA, PLEKHG7, SOX1, TCN1, NCR3LG1, CHRFAM7A, SPATA9, IFI16, CCDC22

Silenced gene: ZNF365
